Gene set: Dapagliflozin ((2S)-1,2-propanediol, hydrate)_hTERT-HPNE
Species: Homo sapiens
Database: Harmonizome dataset Tahoe Therapeutics Tahoe 100M Perturbation Atlas
Description: Dapagliflozin ((2S)-1,2-propanediol, hydrate) perturbation in hTERT-HPNE cell line (Tahoe Therapeutics)
Set type: drug perturbation
Association: gene-drug perturbation associations by differential expression of gene following drug perturbation
Measurement: gene expression by RNA-seq

Increased expression (100):
- COL6A3 (collagen type VI alpha 3 chain)
- MYH9 (myosin heavy chain 9)
- FNDC3B (fibronectin type III domain containing 3B)
- INHBA (inhibin subunit beta A)
- JARID2 (jumonji and AT-rich interaction domain containing 2)
- SOD2 (superoxide dismutase 2)
- LOXL2 (lysyl oxidase like 2)
- ATP13A3 (ATPase 13A3)
- FAM13A (family with sequence similarity 13 member A)
- FN1 (fibronectin 1)
- HIPK2 (homeodomain interacting protein kinase 2)
- SMAD3 (SMAD family member 3)
- ELL2 (elongation factor for RNA polymerase II 2)
- SPTBN1 (spectrin beta, non-erythrocytic 1)
- MEIS1 (Meis homeobox 1)
- ITGB1 (integrin subunit beta 1)
- COL4A2 (collagen type IV alpha 2 chain)
- PDE4D (phosphodiesterase 4D)
- COL4A1 (collagen type IV alpha 1 chain)
- PCBP2 (poly(rC) binding protein 2)
- SERPINE1 (serpin family E member 1)
- CREB3L2 (cAMP responsive element binding protein 3 like 2)
- COL1A2 (collagen type I alpha 2 chain)
- APP (amyloid beta precursor protein)
- MMAB (metabolism of cobalamin associated B)
- PLOD2 (procollagen-lysine,2-oxoglutarate 5-dioxygenase 2)
- PDE8A (phosphodiesterase 8A)
- ASAP1 (ArfGAP with SH3 domain, ankyrin repeat and PH domain 1)
- WNT5A (Wnt family member 5A)
- TRPC4 (transient receptor potential cation channel subfamily C member 4)
- ATP2B1 (ATPase plasma membrane Ca2+ transporting 1)
- GREM1 (gremlin 1, DAN family BMP antagonist)
- APAF1 (apoptotic peptidase activating factor 1)
- COL5A2 (collagen type V alpha 2 chain)
- SNX9 (sorting nexin 9)
- RUNX1 (RUNX family transcription factor 1)
- LAMC1 (laminin subunit gamma 1)
- TNPO1 (transportin 1)
- EXT1 (exostosin glycosyltransferase 1)
- SEC23A (SEC23 homolog A, COPII component)
- NBAS (NBAS subunit of NRZ tethering complex)
- TRIO (trio Rho guanine nucleotide exchange factor)
- CALD1 (caldesmon 1)
- ABCA1 (ATP binding cassette subfamily A member 1)
- FAT1 (FAT atypical cadherin 1)
- CHD1 (chromodomain helicase DNA binding protein 1)
- SEPTIN9 (septin 9)
- HDLBP (high density lipoprotein binding protein)
- NFE2L2 (NFE2 like bZIP transcription factor 2)
- CAMTA1 (calmodulin binding transcription activator 1)
- NAV1 (neuron navigator 1)
- HIF1A (hypoxia inducible factor 1 subunit alpha)
- SERINC1 (serine incorporator 1)
- CDC50A (cell division cycle 50 P4-ATPase accessory subunit A)
- SLC2A3 (solute carrier family 2 member 3)
- DYNC1H1 (dynein cytoplasmic 1 heavy chain 1)
- SETD5 (SET domain containing 5)
- CLTC (clathrin heavy chain)
- NGLY1 (N-glycanase 1)
- SLC6A6 (solute carrier family 6 member 6)
- COL3A1 (collagen type III alpha 1 chain)
- TRAM2 (translocation associated membrane protein 2)
- AHNAK (AHNAK nucleoprotein)
- PPFIBP1 (PPFIB scaffold protein 1)
- ETS1 (ETS proto-oncogene 1, transcription factor)
- SOCS5 (suppressor of cytokine signaling 5)
- SAMD4A (sterile alpha motif domain containing 4A)
- PDE4B (phosphodiesterase 4B)
- PLPP3 (phospholipid phosphatase 3)
- FBN1 (fibrillin 1)
- NAMPT (nicotinamide phosphoribosyltransferase)
- EPAS1 (endothelial PAS domain protein 1)
- CORO1C (coronin 1C)
- MAP3K4 (mitogen-activated protein kinase kinase kinase 4)
- RPL3 (ribosomal protein L3)
- SGIP1 (SH3GL interacting endocytic adaptor 1)
- COG6 (component of oligomeric golgi complex 6)
- PCBP3 (poly(rC) binding protein 3)
- CALU (calumenin)
- SMOX (spermine oxidase)
- REV3L (REV3 like, DNA directed polymerase zeta catalytic subunit)
- MICAL2 (microtubule associated monooxygenase, calponin and LIM domain containing 2)
- ARFGEF1 (ARF guanine nucleotide exchange factor 1)
- ZFC3H1 (zinc finger C3H1-type containing)
- ANKIB1 (ankyrin repeat and IBR domain containing 1)
- RPS18 (ribosomal protein S18)
- EIF4G2 (eukaryotic translation initiation factor 4 gamma 2)
- PER1 (period circadian regulator 1)
- COL1A1 (collagen type I alpha 1 chain)
- SPAG9 (sperm associated antigen 9)
- GPATCH2L (G-patch domain containing 2 like)
- KDM3A (lysine demethylase 3A)
- MGAT5 (alpha-1,6-mannosylglycoprotein 6-beta-N-acetylglucosaminyltransferase)
- HUWE1 (HECT, UBA and WWE domain containing E3 ubiquitin protein ligase 1)
- UACA (uveal autoantigen with coiled-coil domains and ankyrin repeats)
- BBX (BBX high mobility group box domain containing)
- MYOF (myoferlin)
- GPCPD1 (glycerophosphocholine phosphodiesterase 1)
- ZNF292 (zinc finger protein 292)
- LOX (lysyl oxidase)

Decreased expression (100):
VIM GAPDH TMSB10 ADAMTS6 HSP90B1 HMGA2 AKAP12 HLA-B RPS6 NDRG1 STC1 FTL P4HB RPLP1 TPT1 RPS8 ACTG1 MT2A OXR1 RPL35A B2M LIMS1 RPS19 RPL12 LGALS1
EIF1 HSPA5 RPL37A TMEM165 RPS12 RPL34 TMEM158 EMP1 CXCL8 PTMA RPL26 RPL23 HILPDA PFN1 RPLP2 RPL17-C18orf32 RPL28 S100A9 PAPPA RPS14 SLIT2 TIMP1 ZSWIM6 KTN1 RPL7A
RPL5 RPL11 RPL31 AKAP9 TMSB4X PDIA3 RPL9 PRRC2C TIMP2 CLMP ABL2 CALM1 RPS16 ARIH1 NPTX1 WSB1 HSP90AA1 LOC112694756 TFPI2 PKM MARCKS RPS3 EGR1 RPS17 IGF2
RPS27A POTEF TPM4 MYADM RPL30 RPL27 LRRFIP1 TGFBI RPS13 ASTN2 ALCAM DLC1 RPL10A RPL35 SAMD3 KIAA1549L BTG1 MAML3 TCEAL9 RPS29 CA12 RPS27 ANKHD1 ATRX RPL27A
